Gene list: Methylprednisolone succinate_J82
Species: Homo sapiens
Database: Harmonizome dataset Tahoe Therapeutics Tahoe 100M Perturbation Atlas
Description: Methylprednisolone succinate perturbation in J82 cell line (Tahoe Therapeutics)
Set type: drug perturbation
Association: gene-drug perturbation associations by differential expression of gene following drug perturbation
Measurement: gene expression by RNA-seq

Increased expression (100):
P4HB POTEF TRIO B2M SERPINE1 HSP90AB1 FLNB CALR HSP90AA1 MSN PKM UBA6 VEGFA PCBP2 FN1 FTH1 MYH9 TPM3 NAV2 MT2A ENO1 FNDC3B APLP2 L1CAM KTN1
UGCG SLC2A3 BRD2 HNRNPA2B1 PLOD2 NCOR2 SET PTMA SLC12A8 KDM6A ADAM9 INTS6 KMT2E RPS12 SPOCK1 PPP1R15A SEPTIN9 ADM SFTPA2 STC2 SOD2 SRRM2 HLA-A SDK1 PABPC1
FOSL1 PLIN2 MYL6 ANXA1 MCL1 RPL37A RAB6A HUWE1 ZC3HAV1 RPS3 HIVEP2 NUP58 FAM219A EIF4G2 ENO2 CEP250 EIF4G1 SPTAN1 DNAJC5 TNIP1 PLEC SMG1 COL5A1 ASPH TIMP2
BHLHE40 SPTBN1 DTNA CCNL1 YEATS2 PHC3 DST DIPK2A NFAT5 MBNL1 WNK1 PDE10A ZFP36L1 P4HA1 HNRNPH1 INSIG2 NOTCH2 RPL7 ARF4 EEF1G MAP4K4 YBX1 KMT2C PICALM PTPRJ

Decreased expression (100):
EXT1 MT1X HSPA5 GAPDH CD44 PHLDB2 SMURF2 ARFGEF2 CAVIN1 OSMR NAMPT ZNF432 TXNRD1 AHNAK GNB1 ACTG1 HLA-C MARCKS RAB7A LOC112694756 IER3 F3 KLF7 DEK TMSB4X
RHOBTB3 ARL6IP1 IQCJ-SCHIP1 PALM2AKAP2 PLSCR1 LMAN1 RRBP1 ARF1 DCBLD2 DDX5 SLC25A36 CCND1 PRRC2B LAMP1 PLCB4 ABI3BP GLIS3 BZW1 UBE2V1 TUBB ANKLE2 EGR1 IARS1 CSE1L SIPA1L3
TMSB10 HIF1A HNRNPAB NALF1 LOX HMGB1 SENP5 CXCL8 RAD21 EMP1 TAS2R14 FUS NF1 MORF4L2 YWHAB CALM2 ABL2 GOLGA3 ITFG1 H1-4 POSTN MICAL2 TLK1 ERBIN CBX3
MAPK8 COL4A2 CDK12 ASPM MYL12B ERRFI1 COL12A1 GOLT1B RNF168 DIAPH3 TARS1 ARPC2 VCL EIF4A1 ARPC5 ETS1 ZMYND8 STK4 EIF4G3 MTAP VDAC1 RAB1B ACSL4 SRGAP1 ZNF43
